Set: LJP006 MCF7 24H-torin-1-0.37
Species: Homo sapiens
Database: Enrichr library LINCS L1000 Chem Pert
Set type: genes differentially expressed after treatment with a drug or compound
Resource: https://clue.io/

Up-regulated or higher (111):
- ACKR3 (atypical chemokine receptor 3)
- ANKRD36B (ankyrin repeat domain 36B)
- ATM (ATM serine/threonine kinase)
- ATP9A (ATPase phospholipid transporting 9A)
- BCL6 (BCL6 transcription repressor)
- BIK (BCL2 interacting killer)
- BNIP3L (BCL2 interacting protein 3 like)
- BTF3 (basic transcription factor 3)
- C6orf62 (chromosome 6 open reading frame 62)
- CAMK2N1 (calcium/calmodulin dependent protein kinase II inhibitor 1)
- CCNG2 (cyclin G2)
- CEACAM6 (CEA cell adhesion molecule 6)
- CHN1 (chimerin 1)
- CTDSP2 (CTD small phosphatase 2)
- DKK3 (dickkopf Wnt signaling pathway inhibitor 3)
- EIF3D (eukaryotic translation initiation factor 3 subunit D)
- EIF3E (eukaryotic translation initiation factor 3 subunit E)
- EIF3F (eukaryotic translation initiation factor 3 subunit F)
- EIF3H (eukaryotic translation initiation factor 3 subunit H)
- EIF3L (eukaryotic translation initiation factor 3 subunit L)
- EIF4B (eukaryotic translation initiation factor 4B)
- ERBB3 (erb-b2 receptor tyrosine kinase 3)
- EVI2A (ecotropic viral integration site 2A)
- EVL (Enah/Vasp-like)
- FBN2 (fibrillin 2)
- FOXO4 (forkhead box O4)
- FXR1 (FMR1 autosomal homolog 1)
- GLUL (glutamate-ammonia ligase)
- GRN (granulin precursor)
- GUSBP3 (GUSB pseudogene 3)
- H2AC6 (H2A clustered histone 6)
- HBP1 (HMG-box transcription factor 1)
- HLA-E (major histocompatibility complex, class I, E)
- HMOX1 (heme oxygenase 1)
- HSD17B11 (hydroxysteroid 17-beta dehydrogenase 11)
- HSPA2 (heat shock protein family A (Hsp70) member 2)
- IFITM1 (interferon induced transmembrane protein 1)
- IFRD2 (interferon related developmental regulator 2)
- IGBP1 (immunoglobulin binding protein 1)
- IGF1R (insulin like growth factor 1 receptor)
- IL1R1 (interleukin 1 receptor type 1)
- IMPDH2 (inosine monophosphate dehydrogenase 2)
- KDM3A (lysine demethylase 3A)
- KIZ (kizuna centrosomal protein)
- KLHL24 (kelch like family member 24)
- LETMD1 (LETM1 domain containing 1)
- LPAR1 (lysophosphatidic acid receptor 1)
- LTA4H (leukotriene A4 hydrolase)
- LXN (latexin)
- MAGED2 (MAGE family member D2)
- MAP2K5 (mitogen-activated protein kinase kinase 5)
- MARCHF6 (membrane associated ring-CH-type finger 6)
- MN1 (MN1 proto-oncogene, transcriptional regulator)
- MT1E (metallothionein 1E)
- MT1F (metallothionein 1F)
- MT1G (metallothionein 1G)
- MT1H (metallothionein 1H)
- MT1X (metallothionein 1X)
- MTUS1 (microtubule associated scaffold protein 1)
- MXI1 (MAX interactor 1, dimerization protein)
- MYC (MYC proto-oncogene, bHLH transcription factor)
- NBR1 (NBR1 autophagy cargo receptor)
- NDRG1 (N-myc downstream regulated 1)
- NEAT1 (nuclear paraspeckle assembly transcript 1)
- NNMT (nicotinamide N-methyltransferase)
- NONO (non-POU domain containing octamer binding)
- NOP53 (NOP53 ribosome biogenesis factor)
- NSA2 (NSA2 ribosome biogenesis factor)
- NUPR1 (nuclear protein 1, transcriptional regulator)
- PAN2 (poly(A) specific ribonuclease subunit PAN2)
- PDZD2 (PDZ domain containing 2)
- PIGP (phosphatidylinositol glycan anchor biosynthesis class P)
- PIK3IP1 (phosphoinositide-3-kinase interacting protein 1)
- PNMA2 (PNMA family member 2)
- PNRC1 (proline rich nuclear receptor coactivator 1)
- POLR1D (RNA polymerase I and III subunit D)
- PTN (pleiotrophin)
- QARS
- RB1CC1 (RB1 inducible coiled-coil 1)
- RFX5 (regulatory factor X5)
- RIN2 (Ras and Rab interactor 2)
- RND3 (Rho family GTPase 3)
- RPL15 (ribosomal protein L15)
- RPL22 (ribosomal protein L22)
- RPL28 (ribosomal protein L28)
- RPL31 (ribosomal protein L31)
- SDCBP (syndecan binding protein)
- SEPTIN4 (septin 4)
- SIX1 (SIX homeobox 1)
- SMAD3 (SMAD family member 3)
- SNHG32 (small nucleolar RNA host gene 32)
- SOX4 (SRY-box transcription factor 4)
- SPATA20 (spermatogenesis associated 20)
- SQOR (sulfide quinone oxidoreductase)
- ST13 (ST13 Hsp70 interacting protein)
- ST6GALNAC2 (ST6 N-acetylgalactosaminide alpha-2,6-sialyltransferase 2)
- TBC1D9 (TBC1 domain family member 9)
- TBX3 (T-box transcription factor 3)
- TF (transferrin)
- TNFAIP2 (TNF alpha induced protein 2)
- TNFSF10 (TNF superfamily member 10)
- TOMM20 (translocase of outer mitochondrial membrane 20)
- TPP1 (tripeptidyl peptidase 1)
- TRIB2 (tribbles pseudokinase 2)
- TSC22D3 (TSC22 domain family member 3)
- VCAN (versican)
- WDR45 (WD repeat domain 45)
- XIST (X inactive specific transcript)
- YPEL5 (yippee like 5)
- ZNF277 (zinc finger protein 277)
- ZNF91 (zinc finger protein 91)

Down-regulated or lower (45):
ACLY ACOT7 ATP1A1 CDC25A CDKN2A CYP1B1 DEGS1 DHCR7 DNAJC9 EBP EGFR ENDOD1 ENO1 EREG FABP7 FEN1 FGFR2 H2AX ICMT IGL IGLV3-19 IMPA2 JAG1 KPNA2 LMO4
MELK MICALL1 MRPS12 PARP2 PCNA PHLDA2 PLAGL1 PNP PPIF RFC2 RRM2 SDC2 SKP2 SLC7A5 SQLE TMPO TSPYL5 TUBB4B TUBB6 UBE2S
